Organism: Homo sapiens
Source: Harmonizome dataset NIBR DRUG-seq U2OS MoA Box Gene Expression Profiles
Set type: drug perturbation
Association: gene-drug perturbation associations by differential expression of gene following drug perturbation
Measurement: gene expression by RNA-seq

Increased expression (9):
FKBP1A TUBB6 COMMD6 RPL37A DTYMK PPDPF AIG1 FMC1-LUC7L2 OBSCN

Decreased expression (11):
UQCC2 CXCL14 TPM1 CCN2 FURIN PDIA6 ITGB5 COQ2 BPTF MSMO1 MXD4

Gene set: BF-02-AC35_1uM
Dose=1uM, 1-Cyclopropyl-3-[4-(1-phenylpyrrolo[2,3-c]pyridin-3-yl)pyridin-2-yl]urea (Novartis, 156019130)
Link: https://pubchem.ncbi.nlm.nih.gov/compound/156019130
